Organism: Homo sapiens
Source: Harmonizome dataset CM4AI KOLF21J CRISPRi Gene Perturbation Atlas
Set type: gene perturbation
Association: gene-gene perturbation associations by differential expression of gene A following perturbation of gene B
Measurement: gene expression by RNA-seq

Increased expression (259):
XKRX, CCR10, SLC7A14, CELA2B, TSPAN8, TSSK6, CSRNP1, PADI3, EVPLL, AHNAK2, RABGGTA, CARMIL2, PPP2R5B, SLC10A4, MICAL2, LXN, NPM2, VENTX, CLEC2L, FCRL5, PPEF1, PABPC5, MEIS2, MIXL1, EXD1,
GPR26, VAMP1, GABRA2, FIMP1, MUC6, TMEM240, PLXDC1, PDZD7, SLC25A45, TNC, CXorf65, TMEM100, KCNJ9, C6orf58, CYP2A13, ZNF233, TRIM72, SIM1, TTC6, VN1R1, ABCA4, SLC22A7, PNLIPRP2, PCDHGA11, ZNF528,
HTRA3, HYPK, FRG2C, STRA8, CYP4F12, MGARP, DNAAF1, RHCE, SHD, FOXJ1, C2orf72, CELF6, FAM107A, SCRT2, TRPA1, CYP3A7, RBMX2, HEMK1, SLC22A25, COL6A6, C3orf80, ZSWIM2, AGT, NHLRC1, HBQ1,
LTB, ACE2, DNAL4, FAM131C, SAMD11, C3, CLDN23, EGF, PARVG, PDE1C, F5, TNFRSF18, ELF4, LURAP1L, JOSD2, HTR6, DNAJC5G, MAP3K7CL, DOK3, TMPRSS7, SCN2A, LRRTM2, C19orf73, CFL1, VSIG1,
SVEP1, SLFN14, SPATC1, ACTL8, DPF3, FRMD7, TBX20, SBK2, RAB36, SPAM1, RPUSD3, KRT17, GPR12, SV2C, GRK7, NUTM1, CPSF4L, FAAP100, VEGFD, ADAM8, PLET1, C1QTNF12, POF1B, AMIGO1, CASS4,
OR9Q1, BMX, DACT3, CTF1, GLYATL3, RHPN1, MR1, CLDN34, CDC20B, SLC47A2, GABRR2, IGSF10, POU2AF1, ERFE, WIF1, MEIOSIN, RIN1, SERPINB3, GBX1, CLEC18B, GOLGA8M, CD28, CTSO, ZFP28, TMEM139,
CLSPN, SVOP, COL9A2, SCUBE2, GDPD5, SPHKAP, NTN5, VAV1, RIIAD1, CD34, DNAJB7, SLX1A, PSMA8, ELFN2, AGBL4, LRRC31, ZNF296, POTEF, MMP19, ANXA8, TMEM213, DBH, OTX1, GLB1L, ZFP36,
KIF12, GGN, TRMT10C, STOML3, LINGO3, TANK, GNGT2, WDR72, TULP1, ANKRD62, DNAJC28, FOSB, FCN3, PLA2G4D, ACKR1, IRAG2, NUTM2G, RASL12, PAK5, DENND2C, RIDA, ZFYVE28, KCNB2, EHD2, DYNC2LI1,
CAV2, SLC25A30, FKBPL, SACK1G, ABCC2, KIF26A, GSPT2, ENDOD1, RDH10, COX6C, CDK15, KCNJ6, BAG5, GTPBP8, PTCHD4, SAFB, DGKZ, UBE2J1, MZF1, UBL5, SLC35E1, DLGAP4, GPNMB, IL17RB, LRTM1,
CAMK4, RAB8A, PPP6R2, ETFB, UHMK1, BBS10, LYPD6, ANKAR, TMEM216, TMEM254, VIM, THAP9, MLF2, ATL1, MARK3, PHF21B, SLCO6A1, TINF2, FAM234A, SDF2L1, TMEM167A, FAM216A, NDUFS5, YJU2B, ISCU,
C14orf132, GANC, KRT10, CDK14, TIGD2, GTF3C2, ARHGEF12, TBC1D16, GCA

Decreased expression (130):
- L3HYPDH (trans-L-3-hydroxyproline dehydratase)
- GSTM4 (glutathione S-transferase mu 4)
- FHAD1 (forkhead associated phosphopeptide binding domain 1)
- SH3BGRL2 (SH3 domain binding glutamate rich protein like 2)
- PSTK (phosphoseryl-tRNA kinase)
- FAM8A1 (family with sequence similarity 8 member A1)
- SLC13A4 (solute carrier family 13 member 4)
- ACOX3 (acyl-CoA oxidase 3, pristanoyl)
- FBXO44 (F-box protein 44)
- ZC2HC1C (zinc finger C2HC-type containing 1C)
- AIF1 (allograft inflammatory factor 1)
- CCSER2 (coiled-coil serine rich protein 2)
- BAIAP2 (BAR/IMD domain containing adaptor protein 2)
- PPP1R1C (protein phosphatase 1 regulatory inhibitor subunit 1C)
- POT1 (protection of telomeres 1)
- NOSTRIN (nitric oxide synthase trafficking)
- RAB37 (RAB37, member RAS oncogene family)
- PACSIN3 (protein kinase C and casein kinase substrate in neurons 3)
- SELENBP1 (selenium binding protein 1)
- PACSIN1 (protein kinase C and casein kinase substrate in neurons 1)
- FMO4 (flavin containing dimethylaniline monoxygenase 4)
- SEPTIN5 (septin 5)
- LRMDA (leucine rich melanocyte differentiation associated)
- RAB39B (RAB39B, member RAS oncogene family)
- NAA35 (N-alpha-acetyltransferase 35, NatC auxiliary subunit)
- ARHGAP29 (Rho GTPase activating protein 29)
- GMEB2 (glucocorticoid modulatory element binding protein 2)
- EML3 (EMAP like 3)
- SPNS2 (SPNS lysolipid transporter 2, sphingosine-1-phosphate)
- SLC25A20 (solute carrier family 25 member 20)
- EPHX4 (epoxide hydrolase 4)
- BLOC1S3 (biogenesis of lysosomal organelles complex 1 subunit 3)
- ATP8B3 (ATPase phospholipid transporting 8B3)
- BRINP3 (BMP/retinoic acid inducible neural specific 3)
- NME5 (NME/NM23 family member 5)
- ZNF324 (zinc finger protein 324)
- TNFAIP6 (TNF alpha induced protein 6)
- H4C4 (H4 clustered histone 4)
- ZEB2 (zinc finger E-box binding homeobox 2)
- ADGRE2 (adhesion G protein-coupled receptor E2)
- FAM13C (family with sequence similarity 13 member C)
- ZNF527 (zinc finger protein 527)
- PLEKHA2 (pleckstrin homology domain containing A2)
- ENKUR (enkurin, TRPC channel interacting protein)
- CFAP90 (cilia and flagella associated protein 90)
- KCNAB1 (potassium voltage-gated channel subfamily A regulatory beta subunit 1)
- HCN2 (hyperpolarization activated cyclic nucleotide gated potassium and sodium channel 2)
- ATP12A (ATPase H+/K+ transporting non-gastric alpha2 subunit)
- ICOSLG (inducible T cell costimulator ligand)
- GAPDHS (glyceraldehyde-3-phosphate dehydrogenase, spermatogenic)
- APC2 (APC regulator of Wnt signaling pathway 2)
- DNAI1 (dynein axonemal intermediate chain 1)
- ACTRT3 (actin related protein T3)
- LDHD (lactate dehydrogenase D)
- SOX7 (SRY-box transcription factor 7)
- OGDHL (oxoglutarate dehydrogenase L)
- FAAH (fatty acid amide hydrolase)
- UPK1A (uroplakin 1A)
- ZNF628 (zinc finger protein 628)
- KLC3 (kinesin light chain 3)
- GNG7 (G protein subunit gamma 7)
- ASXL3 (ASXL transcriptional regulator 3)
- KANK4 (KN motif and ankyrin repeat domains 4)
- BHMT (betaine--homocysteine S-methyltransferase)
- FSTL5 (follistatin like 5)
- FRMPD3 (FERM and PDZ domain containing 3)
- GEM (GTP binding protein overexpressed in skeletal muscle)
- ETNPPL (ethanolamine-phosphate phospho-lyase)
- ACADS (acyl-CoA dehydrogenase short chain)
- ZNF165 (zinc finger protein 165)
- SLC2A12 (solute carrier family 2 member 12)
- MMP9 (matrix metallopeptidase 9)
- CGRRF1 (cell growth regulator with ring finger domain 1)
- RPAIN (RPA interacting protein)
- HS6ST1 (heparan sulfate 6-O-sulfotransferase 1)
- U2AF1L4 (U2 small nuclear RNA auxiliary factor 1 like 4)
- GALNT4 (polypeptide N-acetylgalactosaminyltransferase 4)
- YPEL2 (yippee like 2)
- CELSR3 (cadherin EGF LAG seven-pass G-type receptor 3)
- PRXL2C (peroxiredoxin like 2C)
- CHMP3 (charged multivesicular body protein 3)
- HHIP (hedgehog interacting protein)
- GORASP1 (golgi reassembly stacking protein 1)
- ZNF667 (zinc finger protein 667)
- RPA1 (replication protein A1)
- LRRC1 (leucine rich repeat containing 1)
- RAB3C (RAB3C, member RAS oncogene family)
- TNNT2 (troponin T2, cardiac type)
- STAG1 (STAG1 cohesin complex component)
- SACK1B (scaffolding CK1 anchoring protein B)
- PLEKHH3 (pleckstrin homology, MyTH4 and FERM domain containing H3)
- ALG6 (ALG6 alpha-1,3-glucosyltransferase)
- TEN1 (TEN1 subunit of CST complex)
- ATP7B (ATPase copper transporting beta)
- MYBL1 (MYB proto-oncogene like 1)
- MINDY3 (MINDY lysine 48 deubiquitinase 3)
- PHYHD1 (phytanoyl-CoA dioxygenase domain containing 1)
- MRPL51 (mitochondrial ribosomal protein L51)
- MSANTD3 (Myb/SANT DNA binding domain containing 3)
- WAC (WW domain containing adaptor with coiled-coil)
- PCMT1 (protein-L-isoaspartate (D-aspartate) O-methyltransferase)
- NMD3 (NMD3 ribosome export adaptor)
- ELL (elongation factor for RNA polymerase II)
- APOBEC3F (apolipoprotein B mRNA editing enzyme catalytic subunit 3F)
- KCNN2 (potassium calcium-activated channel subfamily N member 2)
- LRRC41 (leucine rich repeat containing 41)
- TTI1 (TELO2 interacting protein 1)
- R3HDM2 (R3H domain containing 2)
- ANO8 (anoctamin 8)
- RAB39A (RAB39A, member RAS oncogene family)
- TUBE1 (tubulin epsilon 1)
- ZNF223 (zinc finger protein 223)
- STRA6 (signaling receptor and transporter of retinol STRA6)
- RRS1 (regulator of ribosome synthesis 1)
- CLIC4 (CLIC family member 4)
- NDUFB3 (NADH:ubiquinone oxidoreductase subunit B3)
- ACAP3 (ArfGAP with coiled-coil, ankyrin repeat and PH domains 3)
- FGF11 (fibroblast growth factor 11)
- MLKL (mixed lineage kinase domain like pseudokinase)
- ISM1 (isthmin 1)
- ESYT3 (extended synaptotagmin 3)
- TMEM114 (transmembrane protein 114)
- AP1G2 (adaptor related protein complex 1 subunit gamma 2)
- FIGNL1 (fidgetin like 1)
- OCA2 (OCA2 melanosomal transmembrane protein)
- FOXO3B (forkhead box O3B)
- LYPD1 (LY6/PLAUR domain containing 1)
- SLC16A13 (solute carrier family 16 member 13)
- SIT1 (signaling threshold regulating transmembrane adaptor 1)
- MTHFD2 (methylenetetrahydrofolate dehydrogenase (NADP+ dependent) 2, methenyltetrahydrofolate cyclohydrolase)

Gene set: APH1B
APH1B gamma secretase subunit. This gene encodes a multi-pass transmembrane protein that is a functional component of the gamma-secretase complex, which also contains presenilin and nicastrin. This protein represents a stabilizing cofactor for the presenilin holoprotein in the complex. The gamma-secretase complex catalyzes the cleavage of integral proteins such as notch receptors and beta-amyloid precursor protein. [provided by RefSeq, Sep 2011] (NCBI Entrez Gene Database, 83464)
